# GPR19 knockdown 96h MCF7

Organism: Homo sapiens
Source: Enrichr library L1000 Kinase and GPCR Perturbations
Set type: genes differentially expressed after knockdown, knockout, mutation or overexpression of the named gene
Resource: https://clue.io/

Up-regulated or higher (300):
ABCC8, ABCF1, ACAP1, ACOX2, ADGRG3, ADSS2, AKAP10, ALLC, ANKRD55, APAF1, APEH, APOBEC3C, ARHGAP6, ARHGEF1, ARL3, ARPC5, ATP2B3, ATP5PF, ATRX, AURKC, BAALC, BCKDHB, BEGAIN, BEST1, BTBD7,
C2CD5, CAPZA2, CARD8, CASZ1, CCDC7, CCDC71, CCNP, CEP97, CFAP20, CFAP70, CFLAR, CHERP, CHMP5, CHRNB4, CNN1, CNPY3, CNTRL, COL19A1, CRHR1, CRYBB3, CTRB2, CUTC, CWC25, CYSLTR2, DACH1,
DDX24, DESI1, DET1, DHX34, DIAPH2-AS1, DKFZP434C153, DNAAF1, DPF1, DPM1, DR1, EIF2AK2, EIF3M, ELP6, ENTPD7, ERF, EZR, FAM193A, FAM50B, FAM76A, FAS, FASN, FBXW2, FCAR, FCGR1A, FLCN,
FOLR3, FOXN2, FPR2, FRZB, GAK, GALNS, GBX1, GFOD3P, GGA3, GH2, GLI3, GLP2R, GNAQ, GOLGA6A, GPER1, GRIK5, GRK4, GSTCD, GTPBP4, H1-4, H2BC13, HEXA-AS1, HOXB3, HSPA5, HTN1,
HYMAI, IFNA16, IFT27, IFT54, IL22, ILF3, IPO9, KANK1, KAT6B, KATNIP, KCND3, KCNJ14, KCNK15, KCNK5, KHDC4, KIAA0586, KIF13A, KMT2D, KRT19P2, KSR1, LAMTOR3, LCT, LDHC, LILRB3, LMAN1L,
LOC100272228, LOC100288594, LOC729164, LRRN2, LSP1, MAB21L1, MAGOH2P, MAML3, MAPK8, MBTPS2, MCF2L, MDFI, MMP8, MRPL35, MRPS22, MS4A5, MSC, MTCL2, MVK, MXD3, MYCBP, MYL12A, MYO7A, NACA4P, NBN,
NCAN, NGDN, NIPBL, NLE1, NOL9, NOP14, NOP56, NOSIP, NOX3, NPR3, NPY2R, NR6A1, NRIP2, OAS3, OR2C1, OR2J2, OR3A3, OR7C2, PABPC1, PABPN1, PARP3, PDAP1, PDCD11, PDCD6, PDCL,
PDPR, PEX11A, PHC3, PHKA2, PIGR, PIK3CG, PIK3R4, PIK3R5, PIP4K2B, PLAGL1, PLCG1, PMS1, PNPLA3, POLR1F, POLR2A, POLR2D, PORCN, PPID, PPP5C, PRMT5, PRPF31, PRR7, PSG2, PSMA4, PSME3IP1,
PTCH2, PTEN, PTENP1, PTPN22, PUM1, PYROXD1, QSER1, RALYL, RARB, RNASEH2B, RNASEL, RNF139, RPAIN, RPGR, RPL11, RPL17, RPL23AP32, RPL29, RPL3, RPL35, RPL7, RPS2, RRBP1, RSRC2, SACK1E,
SAYSD1, SCGN, SH2B3, SIRT7, SKAP2, SKI, SKIC8, SLC22A4, SLC35E1, SLC45A2, SLC68A1, SLCO1C1, SMIM8, SMO, SMU1, SORBS1, SOX15, SPATA6L, SPP1, SQOR, SRD5A2, SRSF5, SSX5, ST3GAL4, STOML1,
STRA6, SUPT16H, TAS2R1, TAS2R14, TBC1D2B, TBXT, TCOF1, TCTN1, TDG, TEFM, TEP1, TESK2, TFB1M, TIPARP, TLR8, TMEM14B, TMEM161A, TMEM38B, TNFAIP6, TOMM22, TRAV8-3, TRIM52, TRMT2B, TRMT9B, TSGA10,
UBE2G2, UGGT2, UNC119B, USP24, USP34, VAPB, VPS53, WDR33, XPC, YWHAB, YY2, ZFAND6, ZMAT5, ZNF10, ZNF207, ZNF221, ZNF226, ZNF287, ZNF337, ZNF444, ZNF484, ZNF518A, ZNF639, ZNF813, ZNF84

Down-regulated or lower (300):
LEMD3 TAT SUCO TNR MYH4 ZBTB7C PTPN1 CCDC177 ZNF408 INSRR SARDH TMEM8B TLX2 RPS6KB1 GP6 EDEM3 MYL10 ZNF318 PLN TTC22 SERPINB13 EI24 TSR3 AMHR2 PRRG3
LIMK1 GTF2E1 AMELY EXD3 CLSTN1 ABHD8 RNF10 ANAPC2 ERP44 EDDM3A OR1F2P WDR55 ACTN3 PDE6C FNDC11 CACNA1E CDC16 FRAT1 MPP1 MMP1 PKN1 CLUL1 WDR46 MED16 ARAP3
PKN2 TUBB7P AVP MTHFR HES2 HSF2BP KDM5B GHSR PBXIP1 FGF6 PLA2G3 CD9 C11orf68 RALB PRM1 GCA PTPN3 KRT35 DHX38 SSR1 REEP5 KRT8P12 ARHGAP10 SUMO4 RELA
ADAMTSL2 INPP1 MASP1 TSPAN5 GSTT4 GPR161 TAS2R3 PCDHA2 EEF1AKMT2 DENND4B BLCAP XCR1 SCAND2P KDELR3 BHLHE41 ELK3 ARR3 KIF21B MBL1P ZNF214 SLC6A1 GRM2 TRBV10-2 SCT MEPE
ATXN8OS MYH13 CADM4 MSH6 AASS MICU1 GIPR SSX3 IL17RC HOMER2 KLHL36 INSL6 NSG1 CCL16 PICALM NME7 LARP4 ZNF440 LOC441601 VAX2 CEP104 CEMP1 MTRF1L CDY1 NR2F6
ZNF215 RBMX2 DNAL4 BSCL2 MAMLD1 NPEPPS LUZP1 IGKV1D-8 SCPEP1 GPR50 KLHL21 TEX264 ADAM19 CNMD TMX4 FANCA RDH16 TNFRSF4 VHL CAMKV ATP8B2 AANAT MTSS2 IRF5 RLF
SCAPER LOC100129250 H4C1 CETN3 IFNA8 EPN3 CNGB1 SMPD1 NOS3 KCNQ4 MRPL41 MYT1L E2F1 MRPS16 CTNNAL1 PVR SLC4A10 CROCCP3 KIF5C COA7 IL10RA KIF22 ZNF132 SLC1A6 KRTAP2-4
CMPK1 ATG2B MBOAT7 UTP20 KDM4A POU3F3 CDX4 PSMD4 ZFP36L1 CYLC2 DCTN1 DOCK2 PROP1 SSX1 CLDN9 CMTR1 CC2D1A AOAH GPR45 PRM2 ZNF764 NFE2L1 PIGV LILRA5 EFCAB14
RAD51D GP2 CA6 MGAT3 COPE KLK15 TNN FASTKD4 ZNF688 OTOF TRPM1 LLPH CABP2 EIF4E FYN RABEP2 ADCY8 ATMIN CAPN1 ABCD1 HNF4A DUSP13B HACD1 PCNX2 PPP1R3D
RDH8 GAN CRYBB2 AGO3 PRPS1L1 TACO1 PAGE1 POPDC2 GCHFR PSMB8 HS6ST1 ZNHIT6 CAMK4 NMBR SAP30BP TOP3B ADRB3 SMCP CDKL5 PHLDB1 SUMO3 PCDHA10 AGO2 OR7E19P POLR3K
IGF2BP3 ITM2C SCN5A CACNG2 SOX14 F13B RBBP9 NEUROG3 PCDHGB6 TEDC2 KRT12 PYY2 ALG5 NFKBIA DRD3 MAPK1IP1L TRIM10 N4BP2L1 UROD THEMIS2 CNKSR1 NKX2-8 TGIF1 TIMELESS ANKS1B
SPINT3 NPAS1 GBX2 PCDHB12 FAM13C GPR143 UNC93A YTHDF1 ZNHIT2 ZBTB11 GNAT3 OXCT2 COMMD9 ITGB5 ATP6V0B STAMBPL1 TCL6 CCN1 SPICE1 KRT3 FAM215A LINC00474 MRPL49 ICAM1 CLCN7
